Flubendazole-1200 mg/kg in Corn Oil-Rat-Liver-1d
Rattus norvegicus, Enrichr library DrugMatrix

Set type: genes differentially expressed in rat or human cells and tissues after a compound
Resource: https://ntp.niehs.nih.gov/drugmatrix/

Up-regulated or higher (318):
A2m, Abcb11, Abcb6, Acaa2, Acadl, Adh1c, Adora3, Auh, Ahcy, Akr1a1, Akr1d1, Alad, Alkbh3, Amacr, Anapc11, Anxa1, Ap2m1, Apcs, Apoa2, Apoa5, Arl1, Asgr1, Atp5f1c, Atp6v0b, Atp6v1f,
Azgp1, Babam2, Bag3, Bckdhb, Bola1, Bpnt1, Bri3, Btf3, C13h1orf115, C1qbp, C2, C4bpa, C5l1, Ca3, Camk1, Cd302, Cdc50a, Cdo1, Churc1, Cib1, Cisd1, Cks1b, Cldn3, Clec4f, Clns1a,
Cltc, Cmbl, Cope, Cops4, Cops6, Cox7b, Cpt1a, Crb3, Ctsf, Ctsl, Cxcl1, Cyp2a2, Cyp2c6, Cyp2e1, Cyp3a23-3a1, Cyp51, Ddc, Decr1, Depp1, Dnaja2, Dnase1l3, Uox, Dus1l, Dusp11, Dusp7,
Echdc2, Eef2, Eif4a1, Emc3, Ephx2, Erlin1, Exosc4, Exosc5, F10, Fahd2a, Fbxw5, Fcgrt, Fgb, Fgf9, Fmo1, Fmo3, Ftcd, G3bp2, Gars1, Gchfr, Gckr, Gda, Gdf15, Ggh, Gjb1,
Glod5, Glyatl2, Gnmt, Grpel1, Gsta2, Gstp1, Gstt3, Haao, Hacl1, Hadh, Havcr1, Hdip1, Herpud1, Hikeshi, Hmga2, Hmox1, Hp, Hprt1, Hsd17b10, Hsd17b2, Hsd17b6, HSD3B, Hspa5, Hspa8, Hspe1,
Hypk, Il1rap, Inhbe, Isca2, Itga7, Itih3, Itih4, Itpa, Ivns1abp, Jagn1, Kdelr2, Khk, Kti12, Lamp2, Lamtor2, Laptm4b, Lcn2, Ldhal1, LOC679725, Lrpprc, Lsm5, Ltap1, Lurap1l, Manf, Map2k5,
Mat1a, Mat2b, Mbl1, Mcee, Med21, Mgp, Mpc1, Mrpl16, Mrpl28, Mrpl32, Mrpl43, Mrpl9, Mrps23, Mrps33, Mrps7, Naxd, Ndufa10l1, Ndufa3, Ndufa5, Ndufb11, Ndufb8, Ndufv2, Net1, Nherf1, Nipsnap1,
Nipsnap3a, Nit2, Nlgn2, Nme2, Nptxr, Nr1i2, Nrbp2, Nubp1, Nudt16, Nupr1, Orm1, Osbpl9, Pacc1, Pah, Park7, Pbld1, Pcbp1, Pdcd2, Pecr, Pemt, Pfdn5, Pfkfb1, Pigu, Pitpnb, Plpbp,
Plpp5, Plrg1, Pnpla2, Pon1, Pop5, Popdc2, Prdx1, Prdx4, Prelid1, Prodh2, Psmb10, Psmb3, Psmb7, Psmc2, Ptgis, Pxmp4, Rab11a, Rab17, Rab29, Rab5if, Rbbp7, Rbis, Rbks, Rbp1, Rdh5,
Retreg1, RGD1561181, Rnf139, Rnls, Rpl10, Rpl12, Rpl32, Rpl39, Rps10, Rps15, Rps17, Rpsa, Rsl1d1, S100a4, Sar1b, Scp2, Sdc2, Sdf2l1, Sds, Sec23b, Selenof, Selenoh, Sephs2, Serf2, Serpina10,
Serpina11, Serpina3m, Serpina3n, Skic8, Slc22a7, Slco2b1, Smim14, Snrnp27, Snx5, Sod1, Spp2, Srd5a1, Stap2, Stat3, Sult1a1, SULT1C1, Sult1e1, Tacr1, Tagln2, Tbca, Tcp1, Tfrc, Tgfbr1, Tgm2, Timm10,
Timm8a1, Tmed7, Tmem11, Tmem116, Tmem150a, Tmem176a, Tmem205, Tmem223, Tmem256, Tmem38b, Tmem50a, Tmem53, Tmt1a, Tp53i13, Tpt1, Trappc13, Trappc5, Tspan12, Tst, Ttn, Txn1, Txndc12, Uba2, Ube2b, Ube2g2,
Ubl3, Ugdh, Ugt2b15, Upb1, Uqcrc2, Urah, Urod, Use1, Vim, Vkorc1, Vps25, Vtn, Wbp1l, Wdr83os, Yipf1, Yipf5, Yrdc, Zeb1

Down-regulated or lower (282):
Vps51, Vdac2, Lgals8, Eci3, Amfr, Rfc1, Id2, Abcc6, Fmo5, Tprg1l, Cd1d1, G6pc1, Pnp, Pdia4, Hao2, Pkdcc, Npm1, Stac3, Rida, Apoc1, Pdia3, Fabp7, Phlda3, Atp5mc1, Kynu,
Stmn1, C17h6orf62-ps1, Gk, Chpt1, Ei24, Igfbp3, Immt, Crot, Abi1, Cd14, Rrp7a, Acta2, Plg, Gsta3, Rnf10, Apoa1, Nfe2l2, Pgk1, Ang, Gc, Hsbp1, Lactb2, Fermt2, LOC685548, Furin,
Cela1, Slc38a3, Zfp638, Mrps5, P4hb, Fetub, Cdh1, Cyp3a18, Tat, Rpl6, Sparc, Pet100, C1s, Slc22a18, Ctsc, Pigr, Rps11, Slpi, C3, Aldh6a1, Cyp2c11, Adipor2, Prph, Fasn, Pnrc1,
Micos10, Zc3h15-ps3, RT1-Da, Swi5, Fam120a, Ibsp, Icam1, Cideb, Mvd, Mrfap1, Nrep, Atp5mc3, Rps8, Tsc22d1, Baat, Rai14, Acsl3, Oaf, RGD1565889, Plau, Pts, Agl, Ppp1r3c, Stbd1, Rps20,
Csad, Gtf2b, Nudt7, Hnrnpm, Acox1, Ccdc47, Clta, Cxcl12, Slc25a30, Perp, Dgat2, Ugp2, Dhrs3, Myh9, Wbp2, St3gal6, Mgst1, Abhd14b, Ghdc, Pawr, Ttc13, Adhfe1, Pklr, Arap1, Ehhadh,
Hmgn1, Copz1, Nsdhl, Psma4, Adi1, Otc, Alb, Taldo1, Osgin1, Insig2, Gck, Idi1, Mrps35, Sc5d, Gadd45gip1, Rpl18, Etfb, Tln2, Thada, Psme1, Cth, Cpb2, RGD1565157, Acsl1, Comt,
Col18a1, Aldh3a2, Acaa1b, Retsat, Me1, Larp7, Cp, Sec11a, Cdc42, Kctd6, Crym, Atp5f1a, Arhgef19, Wfdc2, Fcna, Trap1, Sptbn1, Insyn1, LOC120101643, C10h5orf15, Ccl22, Grhpr, Slc2a2, Abhd17c, Pole4,
Ankrd13c, Glul, Nit1, Ces1c, Hrg, Fam162a, Marchf6, Gpat4, Eef1g, Ppp2r1b, Rmnd5a, Tmed10, Pgrmc2, Slc19a2, Papss2, Cyb5a, Hmgb1, Copa, Asic3, Crem, Psmb9, Cyp2c22, Pyroxd2, Gbe1, Slc25a10,
Rps6, Hhex, G0s2, Rarres2, Rnase4, Ppa1, Cyp7a1, Smpd1, Katnbl1, Hmgcr, Psmg1, Dhtkd1, Hspb8, Cdh17, Tram1, Ccl6, Rex1bd, Akap4, Pgap6, RGD1309362, Atp5pb, Rps7-ps20, Pck1, LOC302085, Cul3,
Clpx, Shmt2, Ccs, Adtrp, Gclm, Npc2, Acly, Stard10, Cd74, Ldha, Mtch2, Helz2, Aox1, Slc22a1, Abcc2, Rpl21, Uqcrh, Ctbp1, Serpina3c, Serpind1, Ube2z, Canx, LOC100910973, Selenow, Etf1,
Tsku, Psmd3, Acadm, Cebpa, Lrp1, Trim28, Fabp1, Tyrobp, Kcna2, Pabir1, Acsl4, Srsf5, Selenop, Pon2, Pmvk, Avpr1a, Rpl10a, Acox2, Csrp1, Snx3, Msmo1, CES5, Mif, Fads1, Tmed9,
H1f0, Pgrmc1, Smpdl3a, Kank1, Cpn1, Nt5e, Cyp1a2
